# CRCGN017_MCF10A.WT.HP_24H:G22

Organism: Homo sapiens
Source: Harmonizome dataset Carcinogenome Chemical Perturbation Carcinogenicity Signatures
Set type: small molecule perturbation
Association: gene-small molecule perturbation associations by differential expression of gene following small molecule perturbation
Measurement: gene expression by L1000 assay

4-(methylnitrosamino)-1-(3-pyri?dyl)-1-butanol 98.14 um perturbation at 24 h in MCF10A.WT.HP (Carcinogenome)

Increased expression (9):
- ZW10 (zw10 kinetochore protein)
- PTGS2 (prostaglandin-endoperoxide synthase 2)
- C2CD2 (C2 calcium dependent domain containing 2)
- BAMBI (BMP and activin membrane bound inhibitor)
- CCNF (cyclin F)
- SLC5A6 (solute carrier family 5 member 6)
- CEP57 (centrosomal protein 57)
- SPECC1L (sperm antigen with calponin homology and coiled-coil domains 1 like)
- TPD52L2 (TPD52 like 2)

Decreased expression (30):
- PCNA (proliferating cell nuclear antigen)
- KRT14 (keratin 14)
- PANK2 (pantothenate kinase 2)
- TMEM230 (transmembrane protein 230)
- SNX5 (sorting nexin 5)
- WASHC4 (WASH complex subunit 4)
- CDS2 (CDP-diacylglycerol synthase 2)
- MAVS (mitochondrial antiviral signaling protein)
- ACAA1 (acetyl-CoA acyltransferase 1)
- ESF1 (ESF1 nucleolar pre-rRNA processing protein)
- ITPA (inosine triphosphatase)
- AZU1 (azurocidin 1)
- IDH3B (isocitrate dehydrogenase (NAD(+)) 3 non-catalytic subunit beta)
- NSFL1C (NSFL1 cofactor)
- HSPA1A (heat shock protein family A (Hsp70) member 1A)
- XPO7 (exportin 7)
- CENPB (centromere protein B)
- DTL (denticleless E3 ubiquitin protein ligase adapter)
- MPO (myeloperoxidase)
- ATRN (attractin)
- L2HGDH (L-2-hydroxyglutarate dehydrogenase)
- DDRGK1 (DDRGK domain containing 1)
- CREG1 (cellular repressor of E1A stimulated genes 1)
- MCM6 (minichromosome maintenance complex component 6)
- ULBP2 (UL16 binding protein 2)
- LSM1 (LSM1 homolog, mRNA degradation associated)
- SGCA (sarcoglycan alpha)
- SNRPB (small nuclear ribonucleoprotein polypeptides B and B1)
- SNRPB2 (small nuclear ribonucleoprotein polypeptide B2)
- SPRR3 (small proline rich protein 3)
